Gene list: MGS944 Murine age8wk heart RKIP transgenic v WT GSE42753
Species: Mus musculus
Database: Enrichr library SysMyo Muscle Gene Sets
Study: GSE42753
Set type: genes differentially expressed in disease samples or models against controls
Resource: http://sys-myo.rhcloud.com/

Down-regulated or lower (151):
Acta2, Adcy5, Adipoq, Alas1, Ano10, Aplnr, Aqp1, Aqp4, Arrdc3, Arxes2, Atp1b1, Atp5mc1, B2m, Bhlhb9, Ca3, Cav3, Ccdc69, Ccn2, Cd93, Cfd, Clec7a, Col1a1, Col1a2, Col3a1, Col4a1,
Col4a2, Col4a5, Col5a1, Col5a2, Col6a1, Col6a2, Col6a3, Colec11, Coq10b, Csrp2, Cst9, Cyp26b1, Cyp2e1, Dbp, Dnmt3a, Dpt, Dstn, Dusp1, Egln3, Egr1, Ei24, Eln, Elovl5, Emilin2, Fasn,
Fbln1, Fbn1, Fgl2, Fhl2, Frem2, Fstl1, Gbp3, Gdf10, Gimap4, Gm11451, Gm5393, H19, H3f3b, Hacd1, Htra1, Ifi27l2a, Ifitm3, Ift81, Igf1, Igfbp3, Igfbp7, Iigp1, Irs1, Itih5, Itm2a,
Kcne1, Kdelr3, Klf10, Klhl23, Ky, Lama2, Lclat1, Loxl2, Lrat, Marcks, Mfap4, Mgll, Mlf1, Mmd, Mmp2, Mrpl12, Mrpl34, Mt2, Mtfp1, Myl7, Myl9, Mylk4, Ndrg4, Nid1, Nid2,
Nnt, Npy1r, Nrep, Nrp1, Nts, Ogn, Paqr9, Pcdh17, Pde2a, Pdk4, Peg3, Phf11d, Pirt, Plpp3, Postn, Ppargc1b, Ppib, Ppic, Pxdn, Pycard, Rap1b, Rgs2, Rims2, Rps4l, Rrad,
Rsad2, Sec24d, Serpinh1, Sh3bgr, Slc36a2, Smim5, Smtnl2, Snrk, Sox4, Sox7, Sparc, Sparcl1, Stbd1, Tceal8, Tceal9, Tcf15, Tet1, Tfrc, Tjp1, Tmem35a, Tmx1, Trp53inp2, Tuba4a, Ucp3, Vbp1,
Vstm4
